MD-049
Homo sapiens, Enrichr library LINCS L1000 Chem Pert Consensus Sigs

Set type: genes differentially expressed after treatment with a drug or compound
Resource: https://maayanlab.cloud/sigcom-lincs/#/Download

Up-regulated or higher (242):
MAFG, DDX39A, TIMP4, UCHL1, HSP90AA1, TM4SF1, AQP3, SOD1, FMOD, IL6R, GLA, SLC3A2, ATP6V0B, FTH1, CRABP1, TARP, MLLT11, NTRK2, RNASET2, FMO1, HSPA8, PLA2G2A, SRGN, LTF, CXCL8,
BMP2, UPP1, SMAP1, SLC48A1, GADD45B, TAL1, SCGB1D2, TEX10, MPO, GCLM, MAP7, THBD, SCGB2A1, HSPA1A, BAG3, MS4A3, NQO2, LAMP1, DNAJC2, AKR1C1, STIP1, EIF1, ADM, SQSTM1, HSPH1,
PMP22, ZC3HAV1, CTSZ, CEBPB, HSPE1, TALDO1, P2RX5, PTP4A1, SGK1, CLDN10, GADD45A, OSER1, AKR1B10, LYPD1, SLC26A3, CHAC1, HP, KLK11, HSPA6, KLK6, HERPUD1, KEAP1, SPRR3, LYPD3, NAMPT,
CD38, ARC, KLK8, USP47, BMP7, CSRP1, CNOT4, MMP3, HSP90AB1, ANXA1, ANKRD10, SLC7A5, ZFP36, HMOX1, CYP1B1, MAFB, SLC30A1, CDKN2AIP, TCP1, BRD4, DNAJC6, TUBB2A, NKX3-1, CLU, HSPA5,
TENT5A, GEM, SLC7A8, DEFA4, BMP6, FOSL1, IL33R, NLGN4X, CHORDC1, TXNRD1, DSG3, TXN, HSPA2, WT1, SELE, AQP1, DNAJA1, KLF4, FOSB, FGF2, SERPINH1, SLC20A1, SLC36A1, LCN2, DDIT4,
DNAJB6, GABARAPL1, COL6A2, PMAIP1, FOS, LHFPL2, KYNU, CCNL1, AGO2, DNAJB1, AKR1C3, IER5, KLK10, CDKN1A, ELF4, PIR, SLC7A11, NQO1, EPHX1, ATF4, FABP4, SRPK1, MTHFD2, GULP1, CLC,
RBMS1, ZW10, RELB, CD55, DYNC1LI1, PSMD11, BRD2, CHI3L1, DNTTIP2, LAPTM4B, RIT1, HTATIP2, ABHD4, PRTN3, IGHMBP2, CPT1A, HMGCS1, FZD10, GATAD2A, SAT1, ME1, MT1M, IFRD1, CTSL, LRP10,
CEBPA, PRDX6, AZGP1, MGLL, CTH, CHI3L2, ATP6V1G1, JUNB, SCGB2A2, RAE1, SCRG1, BTG1, HSPD1, DUSP2, ZIC1, SLC22A4, ABCC4, ARG1, CDC42, NDRG1, ID4, PDLIM5, RBM15, ODC1, NXF1,
UGDH, UCP2, ADRM1, IL6, PSMD14, EN1, LRP8, KLHL21, G6PD, ELANE, NEU1, S100P, RHOF, ZNF423, DDIT3, AKR1C2, ASRGL1, GCLC, PRDX1, DUSP5, DEFB1, JMJD6, VWF, DNAJB4, LIF,
TXNL4B, ATF3, STC2, TDO2, TYMP, CBR3, GABPB1, DOK5, HSPB8, PPP1R15A, ANKRD12, GAL, CACYBP, SLC38A1, SUSD5, TNFRSF11B, FASTKD5

Down-regulated or lower (248):
A2M, ACP6, ACTA2, ADD3, ADH1B, ADRB2, AHCY, AKR7A2, AKR7A3, ALDH1A1, ALDH7A1, ALOX5, ANKRD46, APEX1, AREG, ARHGEF10, ARHGEF9, ARL3, ARMC1, ASB13, ASPH, ASPN, ATP6V0E2, AUTS2, B4GAT1,
BCL11B, BIRC3, BLCAP, BLNK, C1QTNF3, C2CD5, CA9, CADPS2, CALD1, CAMK2N1, CANT1, CAPN3, CBY1, CCDC85B, CCN3, CCND2, CCNG1, CCNG2, CDC42EP3, CDK1, CERS6, CETN2, CFD, CHN1, CHN2,
COG7, CREBL2, CRIP1, CRIP2, CRYBG1, CTSH, CXADR, CXCL10, DACH1, DCPH1, DDB2, DHRS1, DHTKD1, DHX40, DKK3, DPYSL2, DUT, EHBP1, EHF, ENO2, ERBB3, EVL, F13A1, F5, FAM13A,
FBLN1, FDXR, FHOD3, FOCAD, GAS1, GINS1, GLT8D1, GMPR2, GOLGA8A, GPX1, HAUS4, HLA-DMB, HLA-DPA1, HLA-DPB1, HLA-DQA1, HLF, HLTF, HOXA10, HPGD, ICMT, IFI44, IFI44L, IFIT1, IGFBP3, IMP3,
IMPDH2, INA, IRS1, KCNJ15, KCNK3, KIF1B, KLHL9, KRT7, L1CAM, LAMB1, LANCL1, LETMD1, LGALS1, LGALS3BP, LGR5, LIG1, LMO3, LPAR6, LRRN3, LUM, LYPLA1, MAN1C1, MARCKSL1, MBOAT7, MET,
METRN, MINDY1, MMD, MME, MOXD1, MRTFB, MSL1, MST1, MX1, MXRA7, MYCL, NDN, NDUFA5, NEDD9, NETO2, NFE2L3, NNT, NPTN, NPY, NR2F1, NRN1, NT5DC2, NTM, OAS1, OAS2,
OLFM4, ORAI3, OSBPL8, OXA1L, PAN2, PCLAF, PCLO, PCNA, PCP4, PDGFC, PEG10, PER3, PIGP, PIK3R1, PIN1, PLEKHA5, PLEKHJ1, PLN, PNMA2, PNMA8A, PPP3CA, PRDX3, PRKCB, PSCA, PSIP1,
PTCH1, PTPN13, PYCARD, RAB11FIP1, RARRES1, RARRES2, RBFOX2, RBM3, REG1A, REG3A, RFX5, RHOBTB3, RMND1, RNF128, RNF43, RNH1, RPH3AL, RTL8C, SALL2, SCNN1A, SDC2, SEC23A, SEMA3C, SEPHS1, SFRP1,
SH3BGRL, SH3GLB2, SKP2, SLC25A4, SLC35E2B, SORBS3, SORL1, SOX4, SPARC, SRSF1, STAT1, SUGCT, SUN1, SYT1, TARBP1, TBC1D16, TBC1D2B, TGFBR2, THBS1, TIA1, TIMM9, TKTL1, TLE5, TMEM230, TMEM50B,
TMX4, TNC, TNFSF10, TNS3, TOX3, TPM2, TRIM22, TRIOBP, TSEN2, TSPAN12, TSPAN13, TSPAN8, TUBA1A, UBE2E3, UBE3C, USP18, VIM, VSNL1, WASHC4, WFDC2, XPC, ZNF185, ZNF277
